# CRCGN010_HEPG2_24H:D17

Organism: Homo sapiens
Source: Harmonizome dataset Carcinogenome Chemical Perturbation Carcinogenicity Signatures
Set type: small molecule perturbation
Association: gene-small molecule perturbation associations by differential expression of gene following small molecule perturbation
Measurement: gene expression by L1000 assay

dioxane 2.55 um perturbation at 24 h in HEPG2 (Carcinogenome)

Increased expression (26):
- PRR15L (proline rich 15 like)
- EVL (Enah/Vasp-like)
- MYLK (myosin light chain kinase)
- DYNLT3 (dynein light chain Tctex-type 3)
- PPARG (peroxisome proliferator activated receptor gamma)
- INPP4B (inositol polyphosphate-4-phosphatase type II B)
- PPP1R13B (protein phosphatase 1 regulatory subunit 13B)
- CHMP6 (charged multivesicular body protein 6)
- PTGS2 (prostaglandin-endoperoxide synthase 2)
- SNAP25 (synaptosome associated protein 25)
- ABCC5 (ATP binding cassette subfamily C member 5)
- STK10 (serine/threonine kinase 10)
- WDR7 (WD repeat domain 7)
- AMDHD2 (amidohydrolase domain containing 2)
- MAP7 (microtubule associated protein 7)
- ADGRG1 (adhesion G protein-coupled receptor G1)
- ETS1 (ETS proto-oncogene 1, transcription factor)
- TIAM1 (TIAM Rac1 associated GEF 1)
- HSPA1A (heat shock protein family A (Hsp70) member 1A)
- IKZF1 (IKAROS family zinc finger 1)
- GPER1 (G protein-coupled estrogen receptor 1)
- MCM3 (minichromosome maintenance complex component 3)
- GATA3 (GATA binding protein 3)
- COPS7A (COP9 signalosome subunit 7A)
- CHN1 (chimerin 1)
- HLA-DRA (major histocompatibility complex, class II, DR alpha)

Decreased expression (21):
CD320, CDKN1B, IARS2, ZNF586, TLCD3A, ITGAE, DHRS7, ADI1, UGDH, CDC20, ITFG1, CNDP2, TLR4, C2CD5, PRPF4, SLC35F2, ZMIZ1, CCNB2, PLEKHJ1, TP53BP2, PCK2
